# Sheath rats neurotransmission myelin kcnip, PMC6355686 (Table3)

Organism: Homo sapiens
Source: Enrichr library Table Mining of CRISPR Studies
Set type: hits from tables of published CRISPR screens

Genes (11):
- PCDHB3 (protocadherin beta 3)
- DDC (dopa decarboxylase)
- UBC (ubiquitin C)
- KCNG4 (potassium voltage-gated channel modifier subfamily G member 4)
- LAMC3 (laminin subunit gamma 3)
- NQO2 (N-ribosyldihydronicotinamide:quinone dehydrogenase 2)
- SNCAIP (synuclein alpha interacting protein)
- PCDHGB7 (protocadherin gamma subfamily B, 7)
- COL3A1 (collagen type III alpha 1 chain)
- AQP1 (aquaporin 1 (Colton blood group))
- ITM2A (integral membrane protein 2A)

Study: PMC6355686
